Organism: Homo sapiens
Source: Enrichr library Table Mining of CRISPR Studies
Set type: hits from tables of published CRISPR screens

Genes (12):
HK2, CEBPD, KLF4, LEPTIN, SLC2A1, CEBPB, KLF5, VEGFA, PPARG, ACTB, GTF3A, CEBPA

Set: Study primers used list, PMC5529514 (Table1)
Study: PMC5529514
